GSE218580 1 V 3 FENTANYL MOUSE
Mus musculus, Enrichr library RummaGEO DrugPerturbations 2025

Study: GSE218580
Set type: genes differentially expressed after treatment with a drug or compound
Resource: https://rummageo.com/

Up-regulated or higher (544):
Grp, Aatk, Abca7, Abcb10, Abcf3, Abtb3, Acot7, Actr1a, Adam11, Adamts4, Adap1, Adarb2, Adcy6, Adss1, Aggf1, Agpat4, Ahi1, Anapc2, Ankrd44, Ano4, Ap1s2, Apbb1, Apbb2, Aplp1, Appbp2,
Arhgap24, Arhgap36, Armcx4, Aspa, Astn2, Atg4c, Atp6ap1, Atp9a, B3gat2, B4gat1, Bace1, Baiap3, Basp1, Bcas1, Bend6, Bfsp2, Bin1, Bpnt1, Brs3, Bub3, C1ql1, C1ql2, C1ql3, Ca10, Cacng4,
Cadps2, Calb2, Calcrl, Camta1, Capn5, Castor2, Cav1, Ccdc184, Ccp110, Cct8, Cd82, Cd83, Cdc42ep2, Cdh10, Cdh13, Cdh18, Cdh20, Cdh24, Cdh6, Cdip1, Cdk18, Cdr2l, Cep170, Chadl, Chd5,
Chl1, Chst5, Clcn5, Cldn11, Clgn, Clstn2, Clstn3, Cmip, Cnksr3, Cntn1, Cntn2, Cntnap2, Cntnap4, CNTNAP5, Cobl, Col27a1, Coro1c, Cpeb2, Cpeb3, Creg2, Crh, Cspg4, Cstf3, Ctif, Ctnna2,
Ctps2, Ctr9, Cul7, Cyp51, Dact1, Dapk2, Dctn2, Ddc, Ddhd2, Ddx17, Degs1, Dennd6b, Desi1, Dgkk, Dhcr24, Dis3l2, Dnajb2, Dnajc6, Dpy19l1, Dusp15, Dusp26, Dync1i1, Dync1i2, Dzank1, Edil3,
Eeig1, Ehd3, Eid1, Eif4a3, Eif4g3, Eif4h, Elavl3, Ell2, Elovl6, Elp2, Elp3, Emc1, Eml1, Eml2, Enpp1, Enpp6, Ephb1, Ephb6, Epm2aip1, Epn2, Ero1b, Esr1, Etv1, Evi2a, Fa2h,
Faf1, Faim2, Fam89a, Far1, Fdps, Fibin, Fkbp4, Foxn3, Frmpd3, Fubp1, Fxr2, Fxyd6, G0s2, Gaa, Gabra3, Gabrq, Gal3st1, Gamt, Gars1, Gdi1, Gfra2, Gjb1, Gjc2, Gjc3, Glra1,
Glra2, Glra3, Glrb, Gltp, Gmps, Gnai1, Gnas, Gng2, Gpr101, Gpr17, Gpr62, Gprasp1, Gprasp2, Grb10, Gria4, Grin3a, Gsn, Gss, Ngb, Hapln2, Hapln4, Hcfc1, Hcn4, Hdac11, Heatr3,
Hgs, Hmbox1, Hmgcs1, Hnrnpa3, Hnrnph1, Hs3st1, Hs6st2, Hsp90aa1, Hsp90ab1, Hsp90b1, Hspa4, Hspa4l, Hspa8, Hsph1, Htr1a, Hyou1, Idh1, Idi1, Igsf8, Il4, Ilf2, Impact, Inpp5f, Insc, Irs4,
Itga3, Itgb4, Jam3, Josd2, Jph1, Kank1, Kcnh2, Kcnip1, Kcnj9, Kcnk9, Kctd4, KIAA0930, KIAA1958, Kif19a, Kif21a, Kif26a, Kif3a, Kif3c, Kif5c, Kifap3, Klf11, Klhdc10, Klhdc2, Kmt5a, Kndc1,
L1cam, Lbr, Lgi3, Lhfpl5, Lig1, Lims2, Lpar1, Lrpprc, Lsamp, Fez1, Mab21l1, Maged1, Maged2, Magee1, Map4k4, Mapk7, Mapk8ip1, Mapk8ip2, Mapt, Marchf8, Marcks, Marcksl1, Matn4, Mb21d2, Mboat7,
Mc1r, Mcam, Mcf2, Me2, Megf11, Mfsd6, Mical3, Micall1, Minar2, Mmp15, Mobp, Mog, Mpzl1, Mag, Mturn, Nalcn, Nap1l3, Nap1l5, Nav1, Ncald, Ncam1, Ndfip1, Ndrg1, Ndst4, Nectin1,
Nell1, Neu4, Nfasc, Ninj2, Nipal4, Nkain1, Nkd1, Nkx6-2, Nlgn3, Nmral1, Nova1, Npr3, Npy2r, Nr2f2, Nr3c1, Nudt4, Nynrin, Ogfod1, Olfm2, Olig1, Olig2, Opalin, Opcml, Osbp, Osbpl7,
Oxtr, Pacs2, Pafah1b3, Pak3, Papss1, Pard3, Pcdh15, Pcdh17, Pcdh20, Pcdh9, Pcyt2, Pdgfra, Pdia6, Pdlim1, Pdlim2, Phf10, Pigk, Pja1, Pkd2l1, Pkp4, Plcxd2, Plekha1, Plekhg1, Plekhh1, Pllp,
Plp1, Plpp2, Plpp4, Pls3, Pnck, Pnma3, Pnoc, Podxl2, Pold2, Pop4, Pou6f1, Ppfibp1, Ppip5k1, Ppp1r14a, Ppp1r21, Ppp1r26, Ppp2ca, Pqbp1, Mbp, Prickle1, Prkacb, Prkar1a, Prkcq, Prkg1, Prlr,
Prmt3, Prom1, Prr18, Psmd1, Pspc1, Ptpru, Puf60, Pus7, Qdpr, Qpct, Rab27b, Rab9b, Rabgap1l, Rad21, Rangap1, Rap1a, Rap2a, Rbbp4, Rc3h1, Rcan3, Rdx, Rell1, Resp18, Rffl, Rftn1,
Rims3, Rnf122, Rnf128, Rpn1, Rras2, Rtn3, Rusc1, Rwdd2a, Sacm1l, Sapcd2, Satb1, Scamp5, Sccpdh, Sema3c, Sema4d, Sema4f, Sema5a, Sema6a, Septin7, Septin8, Serinc5, Sez6l, Sez6l2, Sfpq, Sgsm1,
Sh3bp4, Sh3bp5, Sh3d19, Shc4, Shh, Shroom2, Shtn1, Slc17a6, Slc18a1, Slc24a3, Slc27a4, Slc45a3, Slc6a7, Slc7a3, Slc8a3, Slit3, Slitrk1, Slitrk4, Smtnl2, Snap91, Snx15, Sorcs1, Sorcs3, Sox10, Sox3,
Sox4, Sox8, Spart, Spns2, Spock2, Spock3, Srcin1, Srebf2, Ssr1, Stam, Stard4, Stip1, Stk32b, Stk39, Stmn4, Strip1, Susd5, Sv2a, Syt11, Syt13, Syt17, Sytl2, Tac2, Taldo1, Tcaf1,
Tecr, Thoc5, Thsd7b, Tkt, Tm9sf3, Tmbim1, Tmcc3, Tmeff1, Tmeff2, Tmem125, Tmem130, Tmem132c, Tmem163, Tmem255b, Tmem278, Tmem63a, Tmem98, Tmpo, Tmx4, Tnfrsf21, Tppp, Tppp3, Traf4, Trak2, Trim13,
Trim2, Trim3, Trim59, Trim67, Tshb, Tspan15, Tspan2, Tspyl2, Tspyl4, Ttc9, Tuba1a, Tuba1b, Txnl1, Ubxn4, Ugt8a, Uhmk1, Unc5b, Unc5d, Usp11, Usp14, Usp22, Usp30, Vcp, Vsnl1, Vxn,
Wdr6, Wnt3, Wrap53, Wscd1, Xrcc3, Xylt1, Xylt2, Yars1, Ywhag, Ywhaq, Zbtb11, Zcchc12, Zcchc18, Zdhhc20, Zer1, Zfhx4, Zfp512, Zfr2, Zwint

Down-regulated or lower (606):
P4ha3, Igfbp2, Lacc1, Mxra7, Ggta1, Lhx2, Nlrp1a, Lamc1, Inka2, Rorb, Rragd, Zdhhc18, Ncf2, Prdx5, Gfap, Cd63, Ctsz, Cbs, Agtrap, Ahnak, Baalc, Cpt1a, Lrtm2, Lgals9, Igfbp6,
Golm1, Itga7, Ripor3, Bhlhe41, Osmr, Clu, Tmem47, Fam120a, Itgb5, Ccnd2, Ttyh3, Acot11, Junb, Sft2d2, Bhlhe40, Zfp703, Adra2b, Tst, Fgfr1, Eef1a1, B2m, Acads, Grin2c, Bmpr1a, Sbk2,
Cd6, Emp2, Timp3, Fbxo2, Spaca1, Ryk, Lhfpl1, Cd28, Ccdc80, Mapkapk3, Csgalnact1, Steap3, Pmaip1, Hspb8, Prkcd, Tnfrsf19, Mlc1, Idh2, Ttyh1, Anxa1, Suclg2, Slc7a10, KIAA0040, Mtmr11, Trim40,
Slc25a34, Tnfrsf1a, Mael, Cdsn, Cngb3, Cdh26, Plekha4, Ndrg2, S1pr3, Slc34a2, Slc25a33, Vim, Nbl1, Dbx2, Pm20d1, Pak6, Rnf213, Fcgrt, Shisa5, Lgi4, Gtse1, Tcerg1l, Il18r1, Ppp1r3c, Il10rb,
Pitpnc1, Cyria, Tnfaip8, Wwtr1, Cabp5, Pdlim4, Gja1, Rgs1, Fcrla, Mfap3l, Atp1b2, Pou2af1, Aldh1l1, Ptpn21, Entpd1, Rbp1, Sh3bgrl, Ctso, Sla, Pde8b, Acsl6, Psma8, Stk40, Tor3a, Muc13,
Mpv17l, Dhrs1, Aff1, Slc22a4, Gpr37l1, Egr1, Usp53, Acsm4, Atp6v0a2, Nrp2, Mlana, Mcemp1, Rax, St14, Naprt, Bloc1s2, Gpr65, Micall2, Ddah1, Ckb, S100a10, Pnpla7, Creg1, Rnf31, Emx2,
Slamf8, Drc11, Mmd, Tlr3, Npr2, Axl, Sparcl1, Nnt, Jaml, Aox1, Snn, H3c13, Mfge8, Tmem176a, Mgst1, Ucp2, Crot, Msn, Tespa1, Lfng, Lin7c, Evc2, Abca1, Cd244a, Icam1,
Mmp14, Nebl, Cabp1, Laptm4a, Kyat3, Sox9, S100a4, Nherf1, Arhgef26, Pon2, Plpp3, Eif2ak2, Jsrp1, Ezr, Id3, Acsf2, Arhgap18, Cd2, Cd5l, Tfcp2l1, Pxmp4, Dmtf1, S100a6, Zfp185, Rab5c,
Pla2g15, Mob1a, Tiam1, Htra4, Slc1a3, Sh2d2a, Gjb5, Afp, Tprkb, Wnt5a, Mafb, Smo, Bcl2, Odc1, Nim1k, Wdfy4, Ahcyl1, Batf2, Tmem52, Plin2, Cdc42ep4, Ptgs1, Icos, Kcne5, Rfx2,
Slc39a12, Glis3, Dbp, Kdelr3, Slc25a18, Adhfe1, Ogn, Hey1, Plcd4, Myh15, Kctd19, Sdc4, Ephx1, Tnnc2, Mgmt, Ltbr, Arhgap29, Ankrd65, Ildr2, Nrarp, Ccdc141, Cd44, Fads1, Ephx2, Nfam1,
Dock2, Notch3, Ptgr2, Dkk3, Spry2, Art3, Pxmp2, Cyp7b1, Stat1, Raver2, Slc41a1, Nuggc, Mpz, Pamr1, Anxa2, Hlf, Bcar3, Adarb1, Dock8, Pierce1, Rhbdf2, Dek, Klf9, Parp12, Rd3l,
Pla2g7, Cldn6, Nrcam, Slc43a3, Ppp1r9b, Sun2, Prex2, Cd38, Fxyd1, Ppp2r5a, Lpar5, KIAA2012, Fam117a, Hpx, Vpreb3, Hcar2, Islr, Aldh7a1, Hp, Ccl19, Duox2, Asrgl1, Ednrb, Yap1, Adk,
Mfsd1, Ppp1r3g, Ctse, Dtx3l, Pcp4l1, Zfp750, Pbxip1, Ubr7, Serpinh1, Hephl1, Ncan, Cd151, Tcea3, Fgd6, Ccdc190, Neurl3, Dmpk, Trp53inp1, Abhd6, Gadd45b, Tssk3, Ntrk2, Slc6a11, Anxa5, Cd22,
Slamf7, Stat6, Rbm44, Wwc1, RNASET2, Mettl6, Ccng1, Fam107a, Itgax, Psap, Chrdl1, Rab3il1, S1pr1, Zfp503, Mmd2, Efemp2, Tead1, Lgals3bp, Plek, Mcur1, Naaa, Pou2af3, Bcl3, Zc3hav1, Nr5a1,
Cmtm6, Cth, Dsn1, Slc7a11, Ucp3, Cfap77, Klk9, Dtna, Cchcr1, Fos, Wnk4, Pou4f3, Gna13, Jchain, Mxra8, Fads2, Vcam1, Hmox1, Glud1, Fjx1, Snta1, Apoe, Ppp1r15a, Prodh, Mr1,
Plxnb2, Hpn, Gpam, Lrig1, Pla1a, Pros1, Ptprj, Gldc, Aldh4a1, Gpr146, Tmem52b, Acsbg2, Akna, Slc7a8, FTL, Pld2, Slc1a2, Btbd17, Tex11, Cdc42bpg, Mov10, Mras, Sfxn5, Aqp4, Stat3,
Acadm, Itpkb, Znfx1, Slc6a4, Grk3, Vwa1, Ca5b, Bik, Sumo2, Cox6b2, Pvrig, Lrrc75a, Gcsh, Aldoc, Fstl1, Cxcl14, Chst2, C1qtnf5, Atxn1, Lxn, Tspan12, Sack1g, Cyba, Entpd2, Myo1f,
Sparc, Wnt7a, Scg3, Lix1, Tbc1d10a, Szrd1, Igfbp5, Elmo2, Ctsd, Scimp, Sardh, Cotl1, Spo11, Clec7a, Cd84, Klhdc7a, Irf9, Id2, Capza2, Oaf, Hmgn1, Slc7a2, Eci2, Cldn10, Mgll,
Lyn, Hacd2, Cxcr3, Acad11, Tril, Scara3, Tnni3, Mbd2, Mgarp, Flnc, Sfrp5, Cry2, Acsbg1, Cela1, Il1b, Hapln1, Zfp706, Cnksr1, Tlr7, Ntsr2, Dcxr, Ace2, E2f1, Kctd1, Rnase10,
Rgl1, Mylk2, Gadd45g, Trim47, Oxct1, Paqr6, Bmpr1b, Icosl, Plac8, Igfbpl1, Usp2, Itih5, Nckap1, Cyfip1, Dazap2, Slc26a1, Cables1, Arsi, Sox1, Trim25, Itga6, Acaa2, Nfe2l2, Ccn1, Tspan4,
Dio2, Nkg7, Stk17b, Spaca9, Ssmem1, Cpe, Ddr2, B4galt1, Cebpa, Bcl2l14, Npl, Slc12a4, Maob, Efr3b, Cdkn1a, Serpinf2, Ankrd45, Smpdl3a, Paqr8, Ppp1r2, Lcat, Nadk, Cish, Ddo, Akt2,
Rida, Prnp, Grn, Rap2b, Cpne4, Mcc, Gjb6, Slc4a4, Slc14a1, Apobec1, Nadk2, Mapk4, Foxs1, Ptpn1, Pygm, Vamp8, Nkain4, Ddit3, Nup210l, Ntm, Hbegf, Dhrs7, Soat1, Tor4a, Ptprc,
Rhoj, Aen, Rnf182, Otx1, Fgfr3, Nwd1, Tmco4, Pik3cg, Izumo1r, Wnt7b, Sucnr1, Gpr143, Acss1, Gmnn, Lat, Styxl2, Acap1, Dusp18, Cd109, Myorg, Msr1, Dyrk4, Prxl2a, Gsc2, Plce1,
Cebpd, Oat, Lhpp, Slc11a1, Adora1, Fkbp10, IFI27L2, Tshz1, Ripk3, Slc38a3, Ccdc192, Slc8b1, Arhgef25, Slc27a1, Rgs12, Papss2, Batf, Serpine2, Pdpn, Sulf1, Stat2, Aspg, Traf7, Cpped1, Plekho2,
Cyp4v3, Thrsp, Fzd2, Kcnj16, Slc3a2, Mertk
